Organism: Homo sapiens
Source: Harmonizome dataset Carcinogenome Chemical Perturbation Carcinogenicity Signatures
Set type: small molecule perturbation
Association: gene-small molecule perturbation associations by differential expression of gene following small molecule perturbation
Measurement: gene expression by L1000 assay

Increased expression (14):
MAMLD1, HDGFL3, ADGRE5, CXCR4, TIPARP, SRC, DNAJB2, IKBKE, WASF3, KDM5A, FAIM, ABHD4, FSD1, IL1B

Decreased expression (12):
NLRP4, DECR1, RPS6KA1, AKR7A2, CCNB2, KIF14, SCYL3, HMG20B, BASP1, RALGDS, MELK, COL18A1

Gene list: CRCGN016_MCF10A.WT.HP_24H:M19
ITE 102.69 um perturbation at 24 h in MCF10A.WT.HP (Carcinogenome)
